HDAC4 (DataSet_03_345)
Homo sapiens, KnockTF

Method: differential expression after knockdown or knockout of a transcription factor or cofactor; direction is not given

Most changed genes, in the source's order (500):
THBD, ACTL8, MSTN, ADH1A, EVI2A, EIF1AX, AFP, SOX17, HRG, TMT1B, PCK1, CRP, PCYOX1L, CXCL13, SLC35F1, MINPP1, C9, FABP1, INSM1, AKR1B10, CDH17, TMEM176A, ANO5, KIT, DHRS9,
CFHR4, INHBE, KHDC1, PMCH, HDAC4, POC1B, PIPOX, SULT1E1, C16orf54, PPBP, ENPP5, KCND2, RBPMS2, ZNF488, LRRN4, LGSN, EIF4A2, PTGFR, CCL13, KCNRG, KRTDAP, APOLD1, LTF, SERPINB7, FSIP1,
AKR1D1, CCDC190, APCS, KLKB1, CDH11, PCDHB2, HHIP, JCHAIN, LRCH2, IL26, SULT2A1, DMBT1, CLRN3, ADGRL4, XDH, SNRNP27, MAP1LC3B, CYP3A4, CDC37L1, TMOD2, FBXO16, IGFBP3, APOL1, ZNF25, MBD2,
ALDH18A1, PDZK1IP1, CACNA2D3, NR2E1, CYP1A1, MAPK9, MYH15, SPOPL, OXTR, ADGRG7, OASL, BLNK, CXCL6, GNAZ, HOXC6, CRNKL1, CLCA2, CYP3A43, UMODL1, ST6GALNAC2, MST1, HAO2, GLI1, CCL8, PDZD8,
PRDM13, CTTNBP2, UGT2B4, SPINK5, APOD, TRAM1L1, TFPI2, SLC67A1-AS, C1orf105, LRRC31, VSIG1, LINC01554, ALDH8A1, EVI2B, H2BC4, RBP5, SERPINA3, AMDHD1, S100P, SPCS2, CIDEC, PON1, ITLN1, TMEM163, SLC10A1,
SAMD9L, NQO1, TSLP, ITIH1, FBP1, MAT1A, TMEM217, WFDC10B, CCNA1, ZC3H12D, ALDH3A2, APOL3, BEGAIN, C1orf162, BCAS2, LEAP2, ACOT12, OLFM4, NRBF2, COL21A1, DUOX2, LYZ, ANKRD7, ZBTB41, DNAJB7,
DYNLRB2, RAB40B, CYP8B1, TMEM176B, ASPRV1, H1-2, IL18, CHGA, NPPB, SGK2, PARM1, TMCO2, ZNF22-AS1, A1CF, AFM, TSPAN11, ABCB4, IFIT3, PTGDS, FAM20A, DRAM1, IL12RB2, KIFBP, KMO, ACSM2B,
SLC67A1, ADAMTS3, CCDC122, AZGP1, MOSPD1, PLK2, LGALS3, HP, MMP1, CYP2E1, OIT3, TM4SF20, CLIC2, ST6GALNAC1, IFIT1, LIN28A, HOXB6, CYP39A1, HLA-DRA, TRIM37, TMEM71, SLCO1B1, SOCS2, SCP2, IRX3,
COL15A1, C4BPB, SCARNA17, LYG1, HSPG2, ZSCAN12P1, TMEM150C, LIFR, GEN1, MAP4K1, TMEM140, ZNF311, HLA-DMA, GRAMD1C, GMFG, LOC285847, LHPP, FMO1, BMAL2, SLC46A3, HSD11B1, PLEKHG1, HPRT1, TNFSF14, ATP6V1D,
FLRT1, RSPO3, LOC100129361, GNAT2, XIAP, LRG1, CFHR3, STEAP1, APOL2, SLC18A2, SIGLEC15, CYP2J2, CDA, BTBD3, AQP9, ITGA7, CYP4F2, H4C4, PLPP4, RTP4, CPN2, CLIC6, KCNE5, POLR3G, RRN3P2,
CRELD1, LINC02915, WNT5A, EFEMP1, RBP4, ITIH4, NELL2, PTPRZ1, SLC23A1, AKAP19, LIPH, CHRDL1, LRRC17, HLA-DMB, RBM34, CEL, RHOU, CD226, UNC5B, GFM2, ALPK2, ITIH3, RRN3P3, CYP3A5, SLC37A2,
IL12B, SNORA21, MYRIP, TNS1, GPR88, ADH6, PCP4L1, TMEM196, LDB1, CYP26A1, KNG1, TNFSF10, MATN3, MX2, GJB2, C18orf54, CES2, RDH12, HPR, MAGT1, HOMER1, LPA, KAT2B, AOC3, GPR155,
SH3RF3, DUSP9, CD8A, SPDYA, CRYL1, APOC3, MAMDC2, ENPEP, CTNNA2, ANKRD35, GALNT7, SLC13A5, MB, TMED6, ADAM18, CYP4F11, RASSF9, ALOX5AP, TDRKH, LINC01465, GPX3, S1PR1, KCNJ8, GLDN, GPAT3,
CPA4, PIK3C2G, GLRX, DAPL1, SMOC2, EXOC5, ENPP4, AIM2, ZNF702P, CFHR2, TRIM71, CA3, LIN7C, ECM2, SSPN, CCDC68, XAF1, TNFRSF21, SLC37A3, ERO1B, TRIM55, AIRE, LCN2, CPA3, TLR3,
HCK, GAL, LEFTY1, ZNF649, TIMP4, ENKUR, ZNF670, DNAI3, SERPING1, PIK3R1, APOF, PKP4, SOD3, FAM184B, PEG10, NPR3, OAS1, ZMAT3, KRTAP1-5, OSR1, CILP, NALF2, MBNL1, CTSE, SNORA65,
WIPF1, FXYD3, BCHE, SEPHS2, NCF2, MYO18A, CDR1, SGIP1, FNDC1, EDNRB, ASPA, GABPB2, PRAP1, RBKS, CXCL11, ARL9, AK3, PNMA2, HYMAI, C2, CYP2C8, GABRA3, SLC22A15, DBF4, TMEM128,
BAAT, ABAT, CHST2, APOC2, OGN, GPR146, IFIT2, ACSS3, CASP3, ACP3, C5orf46, CPT1A, CLYBL, FAM3B, ZNF595, B3GALNT2, CSTA, PGGT1B, UPK2, AMBP, RAB26, MYL7, SERPINA10, DOK5, FNDC4,
RCSD1, CUZD1, ASS1, ARID3A, ITGA6, RSPH9, ZNF660, ARHGAP19, LRRN3, SLC35D3, IL11RA, PEX11A, SLC7A14, ADORA3, HHIPL1, GJB1, CRYAA, LONRF3, DUSP4, TMEM169, ADH1B, BEX1, FBXO6, POP1, EGFLAM,
NEMP1, BLVRB, EXTL2, COLEC12, OLR1, ICOS, IFI44, FBLL1, UQCRFS1, AOX1, PTHLH, ONECUT1, RNF115, RPRD2, ZBTB8A, TRIM22, RIDA, DISP2, ADH1C, CCDC63, TOX3, SERPINF1, SLAMF8, ACSBG2, NPHP1,
DHX33, DDIT3, SERPINA6, VEPH1, ACAD10, PPP1R14A, PRKCQ, RSPO2, P2RX5, FGFBP2, CDKN1A, GCKR, HSD3B1, IREB2, TLCD2, GUCY2D, RNF39, ZIC2, LIN28B, ADGRD1, RSAD2, FOXQ1, EFNA1, SETBP1, IVL
